# Loperamide (hydrochloride)_NCI-H596

Organism: Homo sapiens
Source: Harmonizome dataset Tahoe Therapeutics Tahoe 100M Perturbation Atlas
Set type: drug perturbation
Association: gene-drug perturbation associations by differential expression of gene following drug perturbation
Measurement: gene expression by RNA-seq

Loperamide (hydrochloride) perturbation in NCI-H596 cell line (Tahoe Therapeutics)

Increased expression (100):
VIM MT2A HSPA5 HSP90AB1 HSP90B1 EXT1 LDHA PTMA EFNA5 DTNA KMT2E XRCC5 SYNGAP1 WDR43 PKM FTL NPM1 SERPINE1 MDM2 RPL23 SBF2 CBFA2T2 HELZ GARS1 PICALM
PABPC1 MED13 PDIA3 BHLHE40 TPT1 RPS23 XPO1 NIPBL PDLIM5 MATR3 GNPDA1 RASSF8 QKI PAN3 RPS3 FLNB SLC38A1 RSRC2 S100A6 ERO1A ADAM9 PUM2 ZMYM2 ARID4B BIRC6
MARCHF6 AFF4 ALCAM VCL RPLP1 RPLP2 ZFAND3 STRN3 ABL2 CLTC THOC2 ROBO2 CTNNA1 WDR45B TPM4 LRRFIP1 HERC4 RICTOR EIF1 DNAJC5 GMDS EZR IGF2BP2 PDE4D YAP1
GBE1 ARB2A ITCH PPP2R2A CUL3 CD109 ELL2 RUNX1 ASPH LUC7L3 ARHGEF12 SPAG9 RPL12 NAP1L1 ETNK1 GPBP1 SEC24D TMF1 MKLN1 ZCCHC7 KCNMA1 FAM107B TAF1D RASA2 FNDC3B

Decreased expression (100):
- EGFR (epidermal growth factor receptor)
- TBC1D22A (TBC1 domain family member 22A)
- IMMP2L (inner mitochondrial membrane peptidase subunit 2)
- LPP (LIM domain containing preferred translocation partner in lipoma)
- SPDYA (speedy/RINGO cell cycle regulator family member A)
- HNRNPA2B1 (heterogeneous nuclear ribonucleoprotein A2/B1)
- AKAP12 (A-kinase anchoring protein 12)
- ANKRD12 (ankyrin repeat domain 12)
- MED13L (mediator complex subunit 13L)
- APBB2 (amyloid beta precursor protein binding family B member 2)
- ATXN1 (ataxin 1)
- GAPDH (glyceraldehyde-3-phosphate dehydrogenase)
- NAMPT (nicotinamide phosphoribosyltransferase)
- ADGRL2 (adhesion G protein-coupled receptor L2)
- THSD4 (thrombospondin type 1 domain containing 4)
- PARD3 (par-3 family cell polarity regulator)
- SREK1 (splicing regulatory glutamic acid and lysine rich protein 1)
- NBEA (neurobeachin)
- AK1 (adenylate kinase 1)
- ANKRD11 (ankyrin repeat domain 11)
- SLTM (SAFB like transcription modulator)
- FOXO3 (forkhead box O3)
- FOXJ3 (forkhead box J3)
- SUMF1 (sulfatase modifying factor 1)
- OSMR (oncostatin M receptor)
- PHLDA1 (pleckstrin homology like domain family A member 1)
- ARID2 (AT-rich interaction domain 2)
- TXNIP (thioredoxin interacting protein)
- ZNF292 (zinc finger protein 292)
- CNOT2 (CCR4-NOT transcription complex subunit 2)
- KANSL1 (KAT8 regulatory NSL complex subunit 1)
- ARHGAP5 (Rho GTPase activating protein 5)
- PTPN12 (protein tyrosine phosphatase non-receptor type 12)
- FRYL (FRY like transcription coactivator)
- RBPJ (recombination signal binding protein for immunoglobulin kappa J region)
- TMEM123 (transmembrane protein 123)
- PATJ (PATJ crumbs cell polarity complex component)
- ZBTB20 (zinc finger and BTB domain containing 20)
- SMURF1 (SMAD specific E3 ubiquitin protein ligase 1)
- POLR2A (RNA polymerase II subunit A)
- FAF1 (Fas associated factor 1)
- ERC2 (ELKS/RAB6-interacting/CAST family member 2)
- PDE8A (phosphodiesterase 8A)
- ATP2C1 (ATPase secretory pathway Ca2+ transporting 1)
- TTC3 (tetratricopeptide repeat domain 3)
- UBE2D3 (ubiquitin conjugating enzyme E2 D3)
- KTN1 (kinectin 1)
- PMEPA1 (prostate transmembrane protein, androgen induced 1)
- ARF4 (ARF GTPase 4)
- ANKRD17 (ankyrin repeat domain 17)
- RABGAP1L (RAB GTPase activating protein 1 like)
- SMAD3 (SMAD family member 3)
- RPS27A (ribosomal protein S27a)
- DDX17 (DEAD-box helicase 17)
- ATP11A (ATPase phospholipid transporting 11A)
- ENO1 (enolase 1)
- GSK3B (glycogen synthase kinase 3 beta)
- NKTR (natural killer cell triggering receptor)
- ITGA2 (integrin subunit alpha 2)
- ZMYND8 (zinc finger MYND-type containing 8)
- VPS13B (vacuolar protein sorting 13 homolog B)
- GPHN (gephyrin)
- PSME4 (proteasome activator subunit 4)
- VGF (VGF nerve growth factor inducible)
- USP3 (ubiquitin specific peptidase 3)
- RYBP (RING1 and YY1 binding protein)
- SQSTM1 (sequestosome 1)
- NOP58 (NOP58 ribonucleoprotein)
- SOX4 (SRY-box transcription factor 4)
- ERRFI1 (ERBB receptor feedback inhibitor 1)
- MYO1E (myosin IE)
- CDKAL1 (CDKAL1 threonylcarbamoyladenosine tRNA methylthiotransferase)
- DYRK1A (dual specificity tyrosine phosphorylation regulated kinase 1A)
- CNKSR3 (CNKSR family member 3)
- SRSF4 (serine and arginine rich splicing factor 4)
- CDYL (chromodomain Y like)
- AGAP1 (ArfGAP with GTPase domain, ankyrin repeat and PH domain 1)
- NHSL1 (NHS like 1)
- TES (testin LIM domain protein)
- MYO10 (myosin X)
- DCBLD2 (discoidin, CUB and LCCL domain containing 2)
- SHANK2 (SH3 and multiple ankyrin repeat domains 2)
- ITGB1 (integrin subunit beta 1)
- ARFGEF2 (ARF guanine nucleotide exchange factor 2)
- MORF4L2 (mortality factor 4 like 2)
- RBM25 (RNA binding motif protein 25)
- RFX7 (regulatory factor X7)
- DST (dystonin)
- UBAC2 (UBA domain containing 2)
- PITPNC1 (phosphatidylinositol transfer protein cytoplasmic 1)
- DOCK4 (dedicator of cytokinesis 4)
- FTH1 (ferritin heavy chain 1)
- MCL1 (MCL1 apoptosis regulator, BCL2 family member)
- GSE1 (Gse1 coiled-coil protein)
- SETD5 (SET domain containing 5)
- MAP4K4 (mitogen-activated protein kinase kinase kinase kinase 4)
- LIMCH1 (LIM and calponin homology domains 1)
- ITGA1 (integrin subunit alpha 1)
- KIAA1217 (KIAA1217)
- FMNL2 (formin like 2)
